LJP006 MCF10A 3H-XMD-1150-0.37
Homo sapiens, Enrichr library LINCS L1000 Chem Pert

Set type: genes differentially expressed after treatment with a drug or compound
Resource: https://clue.io/

Up-regulated or higher (38):
ACAA1, ADAM10, ASMTL, ATF3, CCN1, CDKN1A, CITED2, CPE, CXCL13, EGR1, EGR3, EIF5B, ESYT1, FOS, FOSB, GREM1, H1-2, HLA-DQA1, HSPA6, KIF2C, MAP2K5, MXRA5, NR4A1, ORM1, PAPSS2,
PLA2G2A, PTGS1, RGS1, RPL37A, SAT1, SKAP2, SON, SPON1, TCTA, TIMP3, TOB1, ZMAT3, ZMYND8

Down-regulated or lower (56):
- ACTG2 (actin gamma 2, smooth muscle)
- ADRB2 (adrenoceptor beta 2)
- AKR1C3 (aldo-keto reductase family 1 member C3)
- ALDH1A1 (aldehyde dehydrogenase 1 family member A1)
- BAG2 (BAG cochaperone 2)
- BASP1 (brain abundant membrane attached signal protein 1)
- CA12 (carbonic anhydrase 12)
- CD24 (CD24 molecule)
- CD59 (CD59 molecule (CD59 blood group))
- CFD (complement factor D)
- COL4A5 (collagen type IV alpha 5 chain)
- CREM (cAMP responsive element modulator)
- CXCL5 (C-X-C motif chemokine ligand 5)
- CYB5A (cytochrome b5 type A)
- DKK1 (dickkopf Wnt signaling pathway inhibitor 1)
- ETS2 (ETS proto-oncogene 2, transcription factor)
- F2RL1 (F2R like trypsin receptor 1)
- FHL1 (four and a half LIM domains 1)
- GABRP (gamma-aminobutyric acid type A receptor subunit pi)
- H2BC8 (H2B clustered histone 8)
- HBB (hemoglobin subunit beta)
- HCAR3 (hydroxycarboxylic acid receptor 3)
- HMGA2 (high mobility group AT-hook 2)
- HOPX (HOP homeobox)
- IGF2BP3 (insulin like growth factor 2 mRNA binding protein 3)
- IL1B (interleukin 1 beta)
- KCNJ15 (potassium inwardly rectifying channel subfamily J member 15)
- KIAA0485
- KLK11 (kallikrein related peptidase 11)
- MAN1A1 (mannosidase alpha class 1A member 1)
- MBP (myelin basic protein)
- NREP (neuronal regeneration related protein)
- PDZK1 (PDZ domain containing 1)
- RCAN2 (regulator of calcineurin 2)
- RGCC (regulator of cell cycle)
- RGS5 (regulator of G protein signaling 5)
- RIN2 (Ras and Rab interactor 2)
- S100A12 (S100 calcium binding protein A12)
- SCGB2A2 (secretoglobin family 2A member 2)
- SDC1 (syndecan 1)
- SERPINA1 (serpin family A member 1)
- SERPINB2 (serpin family B member 2)
- SINHCAF (SIN3-HDAC complex associated factor)
- SLC16A3 (solute carrier family 16 member 3)
- SLC25A13 (solute carrier family 25 member 13)
- SMAD3 (SMAD family member 3)
- SPP1 (secreted phosphoprotein 1)
- STC1 (stanniocalcin 1)
- TFF1 (trefoil factor 1)
- THSD7A (thrombospondin type 1 domain containing 7A)
- TPD52 (tumor protein D52)
- TSPAN8 (tetraspanin 8)
- TSPYL5 (TSPY like 5)
- UBE2E3 (ubiquitin conjugating enzyme E2 E3)
- VTCN1 (V-set domain containing T cell activation inhibitor 1)
- ZNF22 (zinc finger protein 22)
